# API5

Organism: Homo sapiens
Source: Harmonizome dataset CM4AI KOLF21J CRISPRi Gene Perturbation Atlas
Set type: gene perturbation
Association: gene-gene perturbation associations by differential expression of gene A following perturbation of gene B
Measurement: gene expression by RNA-seq

apoptosis inhibitor 5. This gene encodes an apoptosis inhibitory protein whose expression prevents apoptosis after growth factor deprivation. This protein suppresses the transcription factor E2F1-induced apoptosis and also interacts with, and negatively regulates Acinus, a nuclear factor involved in apoptotic DNA fragmentation. Its depletion enhances the cytotoxic action of the chemotherapeutic drugs. Multiple alternatively spliced transcript variants encoding different isoforms have been identified. [provided by RefSeq, Aug 2011] (NCBI Entrez Gene Database, 8539)

Increased expression (216):
C5AR1, PAPOLB, CA4, TREH, ACIN1, ABCB11, HIVEP3, OPRL1, FGF16, RCSD1, WT1, AURKC, TLE6, PRB3, AOC2, CPN1, ZNF750, PLA2G5, TMC2, RASGRF1, KYNU, AVP, RSPH1, SLC15A5, PGBD4,
SPX, CCDC63, UPB1, CA6, NCF1, HES3, PGAM4, CD1D, CELF6, SLC16A6, FETUB, GFAP, GMNC, GOLGA6L7, PLK5, OR6A2, S100A1, ATOH8, BIRC3, SLC39A4, TRIM77, SP7, ARSA, MUC22, NEU4,
FAM216B, SLC37A2, ADH1C, DUSP15, PI15, SPATA31G1, SLC2A7, LMNTD2, PROX1, OR1C1, BDKRB1, GCSAM, IMPG2, ARMCX5-GPRASP2, RAX2, UNC93A, DNAI7, CIROZ, DNAAF19, TEX53, STRIT1, LOC107985101, POU2AF2, CFAP299, CPLANE2,
ZNF705D, SLC22A8, NDP, ACTL10, COX7A1, OR2A5, SPDYE6, FPR3, LTC4S, RHOXF2B, SLC6A19, LGALS7B, NXPE1, MEOX2, CNTN3, CDSN, EXOC3L1, PDE1B, ADGRG1, TLR7, SIM2, C10orf67, CD93, GSTT2, ITGAM,
ITGA11, HK3, EGR2, P2RX6, C19orf44, KCTD21, APBB3, HUS1B, ERCC8, FAM163A, CRYBB2, BTNL2, OR9Q1, PLA2G4D, HSF4, IL12B, ZNF679, RBM24, TPPP3, CHMP1B, ART1, CFB, PHACTR3, UPK1A, DMRTB1,
BTG4, SLC17A3, MEIS2, GPR146, RIN1, MYADML2, RIBC2, TCAP, UBXN10, CTSF, LRRC3, LMX1B, SEMA7A, VTCN1, FAM9B, MMP10, GALNT5, ATAD3C, C5orf46, PSTPIP1, CORIN, MDN1, CD34, FXYD3, NRSN1,
SMCO3, SGCG, NR4A3, BOLA2, CYP4A22, ANGPTL5, SLCO1C1, AGBL1, PRAP1, EIF3CL, TSKS, TTC36, HERC6, COA3, UBE2QL1, ADAMTSL1, STAC2, TRPM1, TCF24, PCSK4, A4GALT, SYMPK, HLA-DMA, TMEM250, RHBDL1,
SLC45A1, GTF2A1, ECT2L, PDK1, RUSC2, ARRDC3, COPS8, RGS7, KCNMB4, ACAT1, PARP6, EXT1, BET1, PPP3CA, JAGN1, KAT6A, TTC19, GSN, GALNT4, KRABD4, IMPDH1, IGF2BP2, CSNK1G2, IPO9, TIMM13,
MBLAC2, CATSPERG, ARMH1, TRMO, PARP8, CPNE8, SH3PXD2A, FANK1, PLRG1, MYO1E, GLRA2, MGAT2, CAP1, SH3BGR, SCN11A, WWP1

Decreased expression (113):
PLEKHG6, CACNA1G, API5, HARBI1, C11orf98, DEPDC1, REEP1, AGAP3, USF1, GLT8D2, RAB19, VILL, KHNYN, KCNAB3, SPTSSA, ASB16, CXCL3, RNLS, PLA2G3, PARD3B, SPATA7, SEC61B, LGALS1, RAI2, AP5S1,
C5orf58, RGL4, SLC5A11, FCRL5, CRMP1, KCNJ9, EPHX4, AKAP5, C6orf118, LENG9, RBM44, CSF1, LEKR1, SPATC1, CADM3, GRAMD2A, PLEKHD1, REC114, TRANK1, TAS2R31, TMEM190, C1orf87, AKR1D1, PEX12, NR1I2,
ZNF575, CCNP, DNAH6, TNMD, SDR42E2, KLF7, CD248, TRPM6, KCNS1, EBF1, KLK4, DRD4, FAM47E, GABRR1, NLRP2, ADAT3, LRRC63, CORO6, CPLX1, ABCA3, JSRP1, TTC22, LAMB2, IL27RA, HAUS2,
NARS1, PHLDB3, MAPDA, CDC42EP1, RASD2, RERG, FRG1, AEN, CYB5R4, ITPKB, SRSF2, NUTF2, CNBD1, OSMR, SLC29A1, MLLT3, C11orf68, PHLDA1, POLE3, PPP2R1A, ESYT3, PGRMC2, KLHL21, SLC67A1, FAM107B,
ORC6, ATF7, CCNDBP1, ARHGEF25, PCDHB15, ZNF165, HS3ST3B1, MFGE8, BEND6, SORD, IGF2BP3, DCAF1, KBTBD11
